Organism: Homo sapiens
Source: Harmonizome dataset Tahoe Therapeutics Tahoe 100M Perturbation Atlas
Set type: drug perturbation
Association: gene-drug perturbation associations by differential expression of gene following drug perturbation
Measurement: gene expression by RNA-seq

Increased expression (100):
ELL2 PDE4D CCNL1 NFAT5 SSBP2 ERRFI1 NKD1 CSNK2A2 MEST HILPDA STRN3 RBM39 TLK1 B4GALT5 ROBO2 COPB1 RAD51B TAX1BP1 DNAJC5 WAC CNOT2 DIAPH1 ABI1 MCL1 COL5A2
SPTBN1 GSK3B NALF1 ANKRD17 COPA UBE2D3 HDLBP CADM2 SYNGAP1 CTNND1 NUP58 TJP1 HSP90AB1 USP9X LPP PRPF40A PRELID2 SMCHD1 SNX9 SLIT2 TOP2A YWHAZ ELOF1 TCF12 HMGA2
RIOK3 PNISR GARS1 TNS3 CXCL8 HOOK2 ACTN4 AHI1 BCLAF1 ZC3H15 TRA2A INHBA CD2AP TSC22D2 PNPLA8 AFF4 MCTP1 AGFG1 CNOT1 MED13L TSC22D1 IQGAP1 PKN2 FAM193A BTAF1
HIF1A MAP4K5 RNF145 RSRC2 ANXA1 PPP6R3 PAFAH1B1 GPBP1 FNBP1L MAP4K3 ATP2C1 RAP1B RABGAP1 AFDN RAPGEF2 NIPBL ZNF292 KDM5B TENM3 FAT1 NEK7 GRB2 CDYL HSPA9 NEMF

Decreased expression (100):
- GAPDH (glyceraldehyde-3-phosphate dehydrogenase)
- TMSB10 (thymosin beta 10)
- MT2A (metallothionein 2A)
- VIM (vimentin)
- B2M (beta-2-microglobulin)
- PRKCA (protein kinase C alpha)
- FTL (ferritin light chain)
- NDRG1 (N-myc downstream regulated 1)
- AK1 (adenylate kinase 1)
- TM4SF1 (transmembrane 4 L six family member 1)
- FNDC3B (fibronectin type III domain containing 3B)
- PTMA (prothymosin alpha)
- RPS3 (ribosomal protein S3)
- SERPINE1 (serpin family E member 1)
- RPL35A (ribosomal protein L35a)
- GBE1 (1,4-alpha-glucan branching enzyme 1)
- NAP1L1 (nucleosome assembly protein 1 like 1)
- RPS19 (ribosomal protein S19)
- RIGI (RNA sensor RIG-I)
- ZNF638 (zinc finger protein 638)
- BACE2 (beta-secretase 2)
- JMJD1C (jumonji domain containing 1C)
- PKM (pyruvate kinase M1/2)
- RPL19 (ribosomal protein L19)
- CD44 (CD44 molecule (IN blood group))
- ZC3HAV1 (zinc finger CCCH-type containing, antiviral 1)
- RPS25 (ribosomal protein S25)
- SMYD3 (SET and MYND domain containing 3)
- TPT1 (tumor protein, translationally-controlled 1)
- RPS8 (ribosomal protein S8)
- TAF15 (TATA-box binding protein associated factor 15)
- TMEM165 (transmembrane protein 165)
- BNIP3 (BCL2 interacting protein 3)
- ESYT2 (extended synaptotagmin 2)
- RPS21 (ribosomal protein S21)
- EXT1 (exostosin glycosyltransferase 1)
- HLA-B (major histocompatibility complex, class I, B)
- KRT19 (keratin 19)
- STAU1 (staufen double-stranded RNA binding protein 1)
- CALU (calumenin)
- RPS12 (ribosomal protein S12)
- ERO1A (endoplasmic reticulum oxidoreductase 1 alpha)
- RPLP1 (ribosomal protein lateral stalk subunit P1)
- HLA-A (major histocompatibility complex, class I, A)
- GNAS (GNAS complex locus)
- TXNRD1 (thioredoxin reductase 1)
- RPS6 (ribosomal protein S6)
- ASPH (aspartate beta-hydroxylase)
- SAMD4A (sterile alpha motif domain containing 4A)
- ZNFX1 (zinc finger NFX1-type containing 1)
- SLC38A1 (solute carrier family 38 member 1)
- RPL11 (ribosomal protein L11)
- ZSWIM6 (zinc finger SWIM-type containing 6)
- MARCHF6 (membrane associated ring-CH-type finger 6)
- RPS20 (ribosomal protein S20)
- PGK1 (phosphoglycerate kinase 1)
- RPS16 (ribosomal protein S16)
- RPS11 (ribosomal protein S11)
- LOC112694756 (uncharaterized LOC112694756)
- RPL34 (ribosomal protein L34)
- RPLP0 (ribosomal protein lateral stalk subunit P0)
- ZMYND8 (zinc finger MYND-type containing 8)
- HSPA5 (heat shock protein family A (Hsp70) member 5)
- SVIL (supervillin)
- SEC31A (SEC31 homolog A, COPII component)
- SMURF2 (SMAD specific E3 ubiquitin protein ligase 2)
- APP (amyloid beta precursor protein)
- RPL15 (ribosomal protein L15)
- RAB7A (RAB7A, member RAS oncogene family)
- TPI1 (triosephosphate isomerase 1)
- LMO7 (LIM domain 7)
- ARHGAP21 (Rho GTPase activating protein 21)
- RPL17-C18orf32 (RPL17-C18orf32 readthrough)
- DDX17 (DEAD-box helicase 17)
- RAB22A (RAB22A, member RAS oncogene family)
- UBE2H (ubiquitin conjugating enzyme E2 H)
- NME7 (NME/NM23 family member 7)
- ENO1 (enolase 1)
- UBE2O (ubiquitin conjugating enzyme E2 O)
- RPL36 (ribosomal protein L36)
- SUPT3H (SPT3 homolog, SAGA and STAGA complex component)
- MACF1 (microtubule actin crosslinking factor 1)
- MUC16 (mucin 16, cell surface associated)
- PPP1R15A (protein phosphatase 1 regulatory subunit 15A)
- SRPK2 (SRSF protein kinase 2)
- STAT6 (signal transducer and activator of transcription 6)
- MYOF (myoferlin)
- ARHGAP12 (Rho GTPase activating protein 12)
- METTL15 (methyltransferase 15, mitochondrial 12S rRNA N4-cytidine)
- MTDH (metadherin)
- RPL23 (ribosomal protein L23)
- MAP2K1 (mitogen-activated protein kinase kinase 1)
- EFNA5 (ephrin A5)
- SCFD1 (sec1 family domain containing 1)
- AFAP1 (actin filament associated protein 1)
- S100A10 (S100 calcium binding protein A10)
- PFKFB3 (6-phosphofructo-2-kinase/fructose-2,6-biphosphatase 3)
- CANX (calnexin)
- TAS2R14 (taste 2 receptor member 14)
- EHBP1 (EH domain binding protein 1)

Gene list: Econazole_NCI-H2122
Econazole perturbation in NCI-H2122 cell line (Tahoe Therapeutics)
